Set: LJP006 A375 24H-radicicol-10
Species: Homo sapiens
Database: Enrichr library LINCS L1000 Chem Pert
Set type: genes differentially expressed after treatment with a drug or compound
Resource: https://clue.io/

Up-regulated or higher (132):
KCTD5, LGMN, DUSP1, JUNB, TRIB1, PFKFB3, HERPUD1, FKBP11, SIK1, IGKC, DNAJB1, PRKAR2B, CLU, GALNT3, BAMBI, BRD2, KLF6, MAFF, TES, DSP, BTG2, HMOX1, BAG3, CCN1, EGR1,
KLF10, ANKRD12, HBD, MT1E, H2BC12, GADD45B, CDKN1A, MFAP5, MT1M, ITM2A, EFHD1, CCNL1, SGK1, SERPINB2, NUPR1, PPP1R15A, ATF4, IER2, HBEGF, ADM, DDIT3, PMP22, SLC2A3, H1-2, RGS1,
POLG2, KRT14, ARC, HSPA1A, IGL, ZNF331, PLK2, EGR3, CITED2, ASS1, DCN, SOCS3, ID1, H2BC8, JUND, KLF2, JUN, CDK5R1, KLF4, NXF1, DUSP5, CCN2, CXCL13, RHOB, CD55,
IGHM, AKAP8, SFN, CRYAB, SERPINB9, FERMT2, IER5, HES1, GADD45A, DSE, HSPA2, S100P, MIR22HG, CCNA1, NR4A2, IGKV1-5, ID2, ATF3, PELI1, H2BC12L, CEBPB, RND3, JCHAIN, LGALS3, FOSB,
KRT5, SCGB2A2, IRF4, HSPA6, FOS, DNAJB4, PMAIP1, RGS16, LDLR, NR4A1, GAS6, KRT19, XIST, CTH, AKAP8L, SLPI, GATA2, ZFP36, BLNK, ADAMTS1, GAD1, IFRD1, ADIRF, SERPINF1, IGKV4-1,
MYC, MAN1A1, TUFT1, GLUL, RGS2, NR4A3, EZR

Down-regulated or lower (54):
SELENOP, PLAT, SVIL, PNMA2, LAPTM4B, BTBD3, SCAND1, DCXR, MAP7, QPCT, SPTSSA, RPS4Y1, LRIG1, COA3, SPARC, MYH10, NDN, MPZL2, TOP2A, SOBP, MRPL12, ERBB3, CDK1, MRPL57, NES,
WWTR1, HOXA5, COPA, EAPP, TNS3, TIMM9, EREG, HNMT, NREP, FUCA1, MANSC1, PRUNE2, RTN1, B3GNT1, LGALS3BP, NRP1, PUF60, CFI, KCNJ15, ATP5MC2, C2CD5, TMX4, KLHL9, IL13RA2, GSPT2,
IGF1R, NNT, RNF128, MRPS28
